# 4EGI-1_H4

Organism: Homo sapiens
Source: Harmonizome dataset Tahoe Therapeutics Tahoe 100M Perturbation Atlas
Set type: drug perturbation
Association: gene-drug perturbation associations by differential expression of gene following drug perturbation
Measurement: gene expression by RNA-seq

4EGI-1 perturbation in H4 cell line (Tahoe Therapeutics)

Increased expression (100):
- NALF1 (NALCN channel auxiliary factor 1)
- FN1 (fibronectin 1)
- PLOD2 (procollagen-lysine,2-oxoglutarate 5-dioxygenase 2)
- HDAC9 (histone deacetylase 9)
- MT2A (metallothionein 2A)
- MMP12 (matrix metallopeptidase 12)
- BACE2 (beta-secretase 2)
- SDK1 (sidekick cell adhesion molecule 1)
- MAGI2 (membrane associated guanylate kinase, WW and PDZ domain containing 2)
- CEMIP (cell migration inducing hyaluronidase 1)
- ZC3HAV1 (zinc finger CCCH-type containing, antiviral 1)
- ITGA2 (integrin subunit alpha 2)
- ERO1A (endoplasmic reticulum oxidoreductase 1 alpha)
- B2M (beta-2-microglobulin)
- GBE1 (1,4-alpha-glucan branching enzyme 1)
- SLC39A11 (solute carrier family 39 member 11)
- FAM13A (family with sequence similarity 13 member A)
- HMGA2 (high mobility group AT-hook 2)
- FNIP1 (folliculin interacting protein 1)
- DTNA (dystrobrevin alpha)
- SERPINE1 (serpin family E member 1)
- FGF13 (fibroblast growth factor 13)
- COL6A3 (collagen type VI alpha 3 chain)
- IGFBP3 (insulin like growth factor binding protein 3)
- HIVEP2 (HIVEP zinc finger 2)
- IMMP2L (inner mitochondrial membrane peptidase subunit 2)
- SEMA5A (semaphorin 5A)
- BNIP3L (BCL2 interacting protein 3 like)
- MACF1 (microtubule actin crosslinking factor 1)
- P4HB (prolyl 4-hydroxylase subunit beta)
- VEGFA (vascular endothelial growth factor A)
- FAM219A (family with sequence similarity 219 member A)
- DOCK5 (dedicator of cytokinesis 5)
- FHIP1A (FHF complex subunit HOOK interacting protein 1A)
- HIP1 (huntingtin interacting protein 1)
- NLGN1 (neuroligin 1)
- PRKG1 (protein kinase cGMP-dependent 1)
- AGPAT5 (1-acylglycerol-3-phosphate O-acyltransferase 5)
- HILPDA (hypoxia inducible lipid droplet associated)
- CLEC1B (C-type lectin domain family 1 member B)
- CDH11 (cadherin 11)
- XKR6 (XK related 6)
- MAST4 (microtubule associated serine/threonine kinase family member 4)
- DGKI (diacylglycerol kinase iota)
- AUTS2 (activator of transcription and developmental regulator AUTS2)
- C1S (complement C1s)
- RBPJ (recombination signal binding protein for immunoglobulin kappa J region)
- ITGB3BP (integrin subunit beta 3 binding protein)
- YEATS2 (YEATS domain containing 2)
- NRXN3 (neurexin 3)
- ARHGAP22 (Rho GTPase activating protein 22)
- VPS41 (VPS41 subunit of HOPS complex)
- NAV2 (neuron navigator 2)
- ADGRB3 (adhesion G protein-coupled receptor B3)
- OXR1 (oxidation resistance 1)
- DHRSX (dehydrogenase/reductase X-linked)
- EDIL3 (EGF like and discoidin domains 3)
- HELZ (helicase with zinc finger)
- RIMS2 (regulating synaptic membrane exocytosis 2)
- ENO2 (enolase 2)
- PTPRD (protein tyrosine phosphatase receptor type D)
- MYO1B (myosin IB)
- ZNF638 (zinc finger protein 638)
- MAF (MAF bZIP transcription factor)
- PIAS2 (protein inhibitor of activated STAT 2)
- WWOX (WW domain containing oxidoreductase)
- APP (amyloid beta precursor protein)
- WLS (Wnt ligand secretion mediator)
- AKAP12 (A-kinase anchoring protein 12)
- EEF2 (eukaryotic translation elongation factor 2)
- P4HA1 (prolyl 4-hydroxylase subunit alpha 1)
- TM4SF19 (transmembrane 4 L six family member 19)
- NCOR2 (nuclear receptor corepressor 2)
- EYA1 (EYA transcriptional coactivator and phosphatase 1)
- PDK3 (pyruvate dehydrogenase kinase 3)
- MCTP1 (multiple C2 and transmembrane domain containing 1)
- BNIP3 (BCL2 interacting protein 3)
- COL6A1 (collagen type VI alpha 1 chain)
- UMAD1 (UBAP1-MVB12-associated (UMA) domain containing 1)
- SEMA3D (semaphorin 3D)
- SLC2A3 (solute carrier family 2 member 3)
- STS (steroid sulfatase)
- GJA1 (gap junction protein alpha 1)
- RELCH (RAB11 binding and LisH domain, coiled-coil and HEAT repeat containing)
- PFKFB4 (6-phosphofructo-2-kinase/fructose-2,6-biphosphatase 4)
- AFF1 (ALF transcription elongation factor 1)
- PIGN (phosphatidylinositol glycan anchor biosynthesis class N)
- C3 (complement C3)
- GPC5 (glypican 5)
- SCAPER (S-phase cyclin A associated protein in the ER)
- SFTPA2 (surfactant protein A2)
- PRR16 (proline rich 16)
- PCBP2 (poly(rC) binding protein 2)
- MYLK (myosin light chain kinase)
- POFUT4 (protein O-fucosyltransferase 4)
- ZBTB1 (zinc finger and BTB domain containing 1)
- CLMP (CXADR like cell adhesion molecule)
- CHRM3 (cholinergic receptor muscarinic 3)
- NKAIN3 (sodium/potassium transporting ATPase interacting 3)
- KAT6B (lysine acetyltransferase 6B)

Decreased expression (100):
HSPA5 CXCL8 SLC7A11 MAP1B FNDC3B GARS1 RTN4 NAMPT TNNC1 ANKRD11 KYNU TXNRD1 DGKD INHBA CANX AHNAK ATP13A3 ZFAND3 TPM4 STK17A SMURF2 SBF2 MDM2 DST LDHA
LRRC49 TAX1BP1 ANKRD28 EXT1 ACTN4 LMAN1 MAP4K4 CADM1 VCL GLIS3 TMSB10 BIRC6 HIBADH SLC38A2 CYP1B1 SERPINH1 MAP4 TIMP3 OSMR RRBP1 SMAD3 SCFD2 COG5 SH3KBP1 RNF216
ANKRD17 CREB5 FAM20C CLINT1 ATXN1 SLC38A1 NIPBL ITGB1 FBXL17 GFPT1 NABP1 YWHAZ ANXA2 IARS1 SQSTM1 MICAL2 CLTC NFE2L2 TM9SF3 PTPRG WWTR1 PGK1 MTHFD1L CARS1 DLG1
PDLIM5 SPAG9 TUBB TNPO1 COPB1 GCC2 PTCHD4 TNRC18 FTL USP15 VMP1 TTC3 TMEM41B MKLN1 KLF7 CALM1 TJP1 SEC24D MB21D2 TRA2A KPNA4 ERLEC1 RBM39 VPS53 ASNS
